# CRCGN015_MCF10A_48H:N18

Organism: Homo sapiens
Source: Harmonizome dataset Carcinogenome Chemical Perturbation Carcinogenicity Signatures
Set type: small molecule perturbation
Association: gene-small molecule perturbation associations by differential expression of gene following small molecule perturbation
Measurement: gene expression by L1000 assay

1,2-epoxybutane 10.81 um perturbation at 48 h in MCF10A (Carcinogenome)

Increased expression (3):
RRS1 CXCR4 PIK3C3

Decreased expression (3):
NCK1 TP53BP2 CTNNAL1
